Set: Fulvestrant_HepG2/C3A
Species: Homo sapiens
Database: Harmonizome dataset Tahoe Therapeutics Tahoe 100M Perturbation Atlas
Description: Fulvestrant perturbation in HepG2/C3A cell line (Tahoe Therapeutics)
Set type: drug perturbation
Association: gene-drug perturbation associations by differential expression of gene following drug perturbation
Measurement: gene expression by RNA-seq

Increased expression (100):
SERPINA1, APOB, SERPINE1, C3, SERPINA3, ITGA2, GPAM, ERRFI1, IGFBP1, NKD1, FBF1, SDC4, GPC3, CCL20, TRIM26, RPS6, RPS12, RPL4, SLC38A2, MAP4K4, LRMDA, HSP90AB1, TIMP1, DSPP, UBC,
GAPDH, CPE, ITGAV, JMJD1C, MT2A, MAN1A1, RPS8, FAT1, DLC1, LYZ, A2M, CFB, MBNL3, EGR1, ARHGAP9, SLC6A14, SESTD1, LMCD1, TNFAIP3, RRBP1, PEG3, EEF2, AHSG, ENO1, PABPC1,
SVIL, EML4, RPL5, ITIH2, ASAP2, PAWR, LCOR, PDGFB, TM4SF1, ENAH, RPLP0, PTPRM, ATP1B1, ID2, FTL, FTH1, ANKRD1, UBASH3B, LRRTM4, PTBP3, SOD2, RPL12, TCIM, TNFSF14, SLC2A3,
SEPTIN9, RPS23, SOX9, ARL6IP1, SELENOP, ITPR2, BPIFB2, GDF15, AKAP9, RPL11, RPL10A, TGFBR2, FARP1, MDM2, VMP1, HSP90B1, TF, RPL30, RELL1, ELL2, RACK1, CSDE1, HNRNPA1, ITGB5, ARL5B

Decreased expression (100):
- IGF2 (insulin like growth factor 2)
- GBE1 (1,4-alpha-glucan branching enzyme 1)
- ASPH (aspartate beta-hydroxylase)
- AKAP12 (A-kinase anchoring protein 12)
- NDRG1 (N-myc downstream regulated 1)
- DTNA (dystrobrevin alpha)
- PLOD2 (procollagen-lysine,2-oxoglutarate 5-dioxygenase 2)
- AGAP1 (ArfGAP with GTPase domain, ankyrin repeat and PH domain 1)
- KDM3A (lysine demethylase 3A)
- ATP10A (ATPase phospholipid transporting 10A (putative))
- ATXN1 (ataxin 1)
- RUNX1 (RUNX family transcription factor 1)
- TMSB10 (thymosin beta 10)
- FAM13A (family with sequence similarity 13 member A)
- TRIO (trio Rho guanine nucleotide exchange factor)
- HMGA1 (high mobility group AT-hook 1)
- TNS1 (tensin 1)
- RIGI (RNA sensor RIG-I)
- SLC41A2 (solute carrier family 41 member 2)
- HIVEP2 (HIVEP zinc finger 2)
- NABP1 (nucleic acid binding protein 1)
- CHST15 (carbohydrate sulfotransferase 15)
- HNRNPA2B1 (heterogeneous nuclear ribonucleoprotein A2/B1)
- FHIP1A (FHF complex subunit HOOK interacting protein 1A)
- ARHGAP21 (Rho GTPase activating protein 21)
- CP (ceruloplasmin)
- SPSB1 (splA/ryanodine receptor domain and SOCS box containing 1)
- ZBTB20 (zinc finger and BTB domain containing 20)
- ARHGAP26 (Rho GTPase activating protein 26)
- FMNL2 (formin like 2)
- FBXO11 (F-box protein 11)
- NGLY1 (N-glycanase 1)
- SPAG9 (sperm associated antigen 9)
- FLNB (filamin B)
- HSPH1 (heat shock protein family H (Hsp110) member 1)
- RNF213 (ring finger protein 213)
- PPP1R13B (protein phosphatase 1 regulatory subunit 13B)
- RBPJ (recombination signal binding protein for immunoglobulin kappa J region)
- GMDS (GDP-mannose 4,6-dehydratase)
- HNRNPU (heterogeneous nuclear ribonucleoprotein U)
- UGDH (UDP-glucose 6-dehydrogenase)
- KMT2E (lysine methyltransferase 2E (inactive))
- ESYT2 (extended synaptotagmin 2)
- GRB10 (growth factor receptor bound protein 10)
- ATP2B1 (ATPase plasma membrane Ca2+ transporting 1)
- TAS2R14 (taste 2 receptor member 14)
- STC2 (stanniocalcin 2)
- KIAA1217 (KIAA1217)
- INTS6 (integrator complex subunit 6)
- HELZ (helicase with zinc finger)
- RYBP (RING1 and YY1 binding protein)
- PDE4D (phosphodiesterase 4D)
- HPCAL1 (hippocalcin like 1)
- IARS1 (isoleucyl-tRNA synthetase 1)
- ASCC3 (activating signal cointegrator 1 complex subunit 3)
- FOXO3 (forkhead box O3)
- INSIG2 (insulin induced gene 2)
- NUP58 (nucleoporin 58)
- KDM4C (lysine demethylase 4C)
- UBR5 (ubiquitin protein ligase E3 component n-recognin 5)
- PTPRN2 (protein tyrosine phosphatase receptor type N2)
- MYO1B (myosin IB)
- BBX (BBX high mobility group box domain containing)
- USP53 (ubiquitin specific peptidase 53)
- P4HA1 (prolyl 4-hydroxylase subunit alpha 1)
- MAP4K3 (mitogen-activated protein kinase kinase kinase kinase 3)
- EXT1 (exostosin glycosyltransferase 1)
- BRD4 (bromodomain containing 4)
- SMG1 (SMG1 nonsense mediated mRNA decay associated PI3K related kinase)
- STAT1 (signal transducer and activator of transcription 1)
- FBXO42 (F-box protein 42)
- SAMD4A (sterile alpha motif domain containing 4A)
- PTK2 (protein tyrosine kinase 2)
- MTHFD1L (methylenetetrahydrofolate dehydrogenase (NADP+ dependent) 1 like)
- RAD51B (RAD51 paralog B)
- RABGEF1 (RAB guanine nucleotide exchange factor 1)
- BIRC6 (baculoviral IAP repeat containing 6)
- UACA (uveal autoantigen with coiled-coil domains and ankyrin repeats)
- CAMTA1 (calmodulin binding transcription activator 1)
- BNIP3L (BCL2 interacting protein 3 like)
- NEDD4L (NEDD4 like E3 ubiquitin protein ligase)
- VCL (vinculin)
- CD55 (CD55 molecule (Cromer blood group))
- PTPRG (protein tyrosine phosphatase receptor type G)
- VEGFA (vascular endothelial growth factor A)
- PRELID2 (PRELI domain containing 2)
- COPA (coat protein complex I subunit alpha)
- NPAS2 (neuronal PAS domain protein 2)
- ABL2 (ABL proto-oncogene 2, non-receptor tyrosine kinase)
- HDAC4 (histone deacetylase 4)
- ERN1 (endoplasmic reticulum to nucleus signaling 1)
- RBM39 (RNA binding motif protein 39)
- ZNF804A (zinc finger protein 804A)
- HERC4 (HECT and RLD domain containing E3 ubiquitin protein ligase 4)
- HDLBP (high density lipoprotein binding protein)
- ARFGEF3 (ARFGEF family member 3)
- PUM2 (pumilio RNA binding family member 2)
- ABHD3 (abhydrolase domain containing 3, phospholipase)
- UGP2 (UDP-glucose pyrophosphorylase 2)
- IGF2BP2 (insulin like growth factor 2 mRNA binding protein 2)
